Gene set: Mir22 Master Predictive Clear GSE115552 1
Species: Homo sapiens
Database: Enrichr library RNAseq Automatic GEO Signatures Human
Study: GSE115552
Set type: genes differentially expressed between conditions of a GEO RNA-seq study

Up-regulated or higher (250):
RUMY3, HOXD11, TRIM54, TLE6, CGB5, MS4A4E, MTMR11, KCNJ8, SP5, ARMCX7P, MOGAT3, GPR3, OR7E7P, VWA1, JAK3, FCAMR, ARHGDIB, CH17-431G21.1, MSH5-SAPCD1, STRA6, CPN2, RP11-187C18.3, RP11-1415C14.4, FAM184A, SLC22A11,
LA16C-306E5.2, G0S2, H2AC19, RP11-153M7.3, TAGLN, PLPPR3, PGBD3, TPTE2P2, SLC38A11, APBB1IP, ERN2, RP11-571F15.3, HLA-G, PARP15, PRKY, CORO7-PAM16, CPXM1, LRRC75B, FABP6, CYP3A7, RSPH14, RP11-474G23.1, RP11-36C20.1, CST6, LTO1P1,
KRT16, RP11-15K19.2, DIO1, FUOM, MTCL3, SHISAL2A, MYH13, MASP1, HNMT, STAG3L1, SHLD2P3, MISP, AC074141.1, AC006509.7, IRF8, KCNMB4, RP11-176H8.1, RP11-864I4.1, LRG1, RP4-706A16.3, FBXO43, CTD-3092A11.3, LRRC36, CD160, CH17-39B16.1,
H2BC26, CNN1, PGAM2, PRODH2, SLCO1A2, UNC5CL, ABO, DYNC2H1, CTD-2006C1.13, ARTN, PEDS1-UBE2V1, GOLGA6L2, RP11-364L4.1, NICN1, ACTN2, COL17A1, HHIPL2, CTD-3074O7.11, PLCH1, ANKRD44, RPS9P1, ANO2, RPSAP19, DLG3, MYRFL,
FFAR4, MAGED4, SAMD3, NPBWR1, P2RY1, SYCE3, CSF3R, CTD-3105H18.4, RP11-309L24.6, PMM1, LETM2, EGF, FABP7, MEIS1, SPIB, CLDN22, NOC2LP1, ANKRD20A19P, AAMDC, CSF1R, MYCBPAP, GCNT1, RAD9A, SLC5A2, KCNN4,
NDUFC2-KCTD14, TCAF1P1, RAC1P2, RP3-337H4.6, ESPNL, SWSAP1, PSORS1C2, WDR86, CTC-575D19.1, AC007318.5, ANXA8L1, CCNYL2, CCDC192, ASPHD1, VENTX, ADM5, TSSK3, CCM2L, RP11-16F15.2, RPS7P11, RPGRIP1, TMEM52, PPIAP22, RDH5, FKBP1B,
HOXC11, SLCO2A1, GALNT4, C1QTNF3-AMACR, EMILIN1, KCNRG, SPATA12, SLC26A9, MS4A2, GPR61, F2, C13orf42, RPL13AP25, LMNTD2, CD226, NLGN1, CIRBP, SARDH, CTD-2192J16.15, GPR34, HNRNPA1L3, SCNN1D, DDX11L2, LUZP2, BEX5,
RPL17P50, PMS2P10, MAPK15, RP11-691N7.6, KLHL30, RP11-492M23.2, RP11-7F17.1, B3GNT7, RP11-583F2.1, SCN8A, C8G, NAA80, ANKRD20A1, C1DP1, CYP3A5, AC004076.7, RP11-424C20.2, FOLR1, SACK1C, SLC9A9, H2BC19P, CEACAM5, AL513122.1, SLC23A1, GALR1,
HNRNPCP2, ITGA7, RP11-77H9.1, SNURF, EIF1AY, CRABP2, GOLGA6L7, SMG1P4, FSTL4, EIF1AXP1, INHA, AQP3, ANKRD18A, RPL3P2, CD302, GABRQ, NOSTRIN, NYNRIN, HSPB6, CTD-2518G19.1, FBLN7, AIRE, LY6G5C, LINC00933, ZP1,
TMEM265, AC002985.3, ZNF385C, EXOC3L1, FSBP, CCBE1, PRSS2, RP5-966M1.6, AC138969.4, VIPR2, BMF, RP11-216M21.1, CDHR2, NACAD, TBC1D3K, CYP2T1P, S100A14, CDH16, SLC37A2, AC004556.1, TRIM74, NHERF4, ERLN, P2RX6, CYP4F30P

Down-regulated or lower (250):
ABC13-47488600E17.1, ABHD3, AC004386.4, AC006449.1, AC006449.2, AC008074.1, AC009060.2, AC018804.6, AC109486.1, ACSS2, ADAP1, ADGB, ADGRV1, AF111168.1, AKNAD1, AL023875.1, AL356053.1, AL365181.1, AL592183.1, ANKRD36C, ARHGAP4, ASB12, ATE1, BAZ1A, BCL2L2-PABPN1,
BEND3P3, BIVM-ERCC5, BLOC1S5-TXNDC5, BORCS6, C5AR2, CASKIN1, CASP8AP2, CBARP, CCER2, CD84, CDYL2, CFAP92, CHAMP1, CLCN4, CLDN1, CLEC18A, CPO, CRK, CSRNP2, CTD-2192J16.22, CTD-2561J22.2, CTD-3138B18.4, CTD-3214H19.4, CXCL12, CXCL5,
CYP4V2, DCDC1, DGKE, DHCR7, DNAJA4, DNAJC6, DOCK4, DRICH1, EFCAB5, EFNB2, EIF2S2P4, EIF3EP1, ERG28, FA2H, FADS1, FAR2P1, FASN, FDFT1, FGF18, FGF23, FLVCR1, FNIP2, FZD8, GAB2, GGT6,
GJC2, GLI1, GMEB1, GP1BB, GPM6A, GRK4, GS1-304P7.1, GTF2H2B, GTF2H2C, GUSBP2, H2BC20P, H4C11, HAL, HARBI1, HERC2P3, HMGA2, HMGB1P3, HMGCS1, HSPA6, HSPH1, HYAL1, IDI1, IDO2, IMPG2, INO80B,
KCNIP4, KCNK9, KPNA3, KRTAP5-1, LA16C-60H5.7, LAT2, LAX1, LDLR, LPAR4, LRCH2, LSS, MAB21L3, MFAP3L, MICOS10-NBL1, MISFA, MPV17L, MPV17L2, MSANTD1, MSR1, MT1F, MT1G, MVD, MVK, NANOG, NBPF20,
NCF1, NCR3LG1, NDST3, NKX3-1, NPFF, NPHP3-ACAD11, NPM1P40, NPY1R, NRSN1, NXPE3, OAS2, OSTM1, P2RY8, PALM2AKAP2, PAPPA, PARD3B, PBX1, PCSK9, PDXDC2P, PHLPP2, PHYHD1, PI3, PIGR, PKD1L2, PKMP3,
PLA2G12AP1, PLAAT2, PLCG2, PLCH2, PNO1, PNPLA3, POC1B-GALNT4, POMK, POU2F2, PRRG3, PRSS40A, PTGDR2, PTPN21, PTPRC, RAB27B, RAB4B-EGLN2, RAD9B, RANBP17, RDH11, RELN, RGPD1, RIMBP3C, RNF39, RP11-149F8.3, RP11-163E9.2,
RP11-20O24.4, RP11-252A24.2, RP11-26J3.4, RP11-305M3.2, RP11-313J2.1, RP11-385D13.1, RP11-466H18.1, RP11-467H10.1, RP11-475C16.1, RP11-47I22.4, RP11-529A4.7, RP11-632K20.2, RP11-872D17.8, RP11-87C12.2, RP3-403A15.5, RP4-734P14.4, RPGR, RPL15P3, SACK1A, SAG, SAMD14, SEC14L4, SENP3-EIF4A1, SGPP2, SH2D2A,
SHH, SLC10A5, SLC25A44, SLC28A1, SLC47A1, SMG1P1, SMG1P3, SMIM2, SMKR1, SOCS4, SPAG1, SPCS2P4, SPDYE1, SPINK1, SPINK13, SRGAP2D, SSPOP, ST7, STOX1, SYCP3, TAF1B, TAS1R3, TAS2R14, TECRL, TMEFF1,
TMEM154, TMEM33, TMPRSS9, TNFSF13B, TRABD2A, TRAF5, TRIML2, TTC22, TTC9B, TTLL11, UBASH3B, URB2, Z97634.3, ZFYVE28, ZGLP1, ZNF10, ZNF285, ZNF460, ZNF490, ZNF66, ZNF674, ZNF746, ZNF833P, ZNF852, ZPBP2
